# Collaborative Heterogenous Ribonucleoproteins Sterol GSE133166 1

Organism: Mus musculus
Source: Enrichr library RNAseq Automatic GEO Signatures Mouse
Set type: genes differentially expressed between conditions of a GEO RNA-seq study

Up-regulated or higher (250):
Nfil3, Mrtfb, AIM1, Stap2, 4930523C07Rik, Myo1e, Phf8, Cobl, Ccnd1, Mknk2, Vps37b, Sertad2, Pgpep1, Mafg, Apom, Acsm1, Trp53inp2, Pdp2, Srrm4, Mnt, Lmbr1l, Gfra1, Tuft1, Rgs3, Mbl2,
Mtmr4, Tesk2, Plk3, Zfp503, Lims2, Hic2, Ablim3, Pros1, Saa1, Smpd2, 4921524J17Rik, Clec2d, Elovl2, Fzd5, AC152063.15, Nnmt, Papss2, Fkbp5, Sorbs2, Gstm3, Tns1, Gm11506, Arhgef19, Plxnb1, Agfg2,
Trim13, Serpina10, Ccdc163, Ppargc1b, Tdo2, Pfkfb1, Ipmk, Mlxip, Slc6a9, Tacc2, Itch, Tmem131, Ccng2, Atp6v1e1, Klf13, Sel1l3, Zbtb43, Rapgef4, Hip1r, Lama3, Cnbd2, Etnk2, Habp2, Usp49, Zfp36l1,
Lpin1, Mbd6, Por, Enpp2, Adap2, Efhd2, Sbno2, Klf9, Tango2, Dnajb5, Cyp2c23, Baiap2l1, Akap17b, Garem1, Fbxl3, Chka, Ces3b, Fads2, Gabbr2, Asic5, Serpina3k, Epop, Atosa, Nudt7, Podxl,
Gm8893, Nab1, Tns2, Plekhg5, Ppip5k2, Acsl4, Atosb, Ripk1, Mt1, Jade2, Map3k5, Cep85, Slc25a34, Gm29013, BC021767, Prr14, Inpp4a, Atp10d, Il1r1, C8b, Cbx4, Khnyn, Slc25a25, Zfyve1, Arf6,
Irx3, Ccdc9b, Rcor3, Mbnl2, Hnrnpc, Irf2bpl, Klf11, Rnd3, Cecr2, Tagap1, Topors, Thpo, Gne, Gstp1, Chd9, Serpina3c, Tcp11l2, C2, Trp53bp2, Tgif1, BC021891, Ypel2, Kyat3, Slc8b1, Adcy9,
Crebrf, Mpp1, Tpcn1, Zfand4, Kcnn2, Sesn1, Shld1, Mms19, Adamtsl2, Ing1, F11, Selenbp2, Pitpnm2, Fads1, Fchsd2, Lpl, Kyat1, Ugt2b1, Cish, Uck2, Apol9b, Lmo4, Mier3, Adgrf1, Tspan31,
C6, Ppp2r5e, Abhd15, Dnajb6, Rhobtb1, Zfp703, Upp2, Slc25a33, Bcl2l1, Zfp275, Arid5b, Slc46a3, Fbxo31, Orm1, Amotl2, Rnase4, Pah, Foxa2, Usp2, Siglech, Adarb1, Fam107a, Ctif, Pi4k2b, Hnf4a,
Insig1, Slc38a3, Slc39a4, Slc2a1, Mup21, Nab2, Smad9, Epha2, Endog, Klf10, Slc16a10, Asns, Il6ra, Slain2, Rnd1, Abhd17b, Nr1i2, C8a, Prdx4, Slc7a7, Cobll1, Zbtb16, Sult1d1, Tob1, E030018B13Rik,
Btbd19, Pck1, Fdx1, Zfp217, Cpeb4, Sdr39u1, Kdm6b, C9, Hs3st3b1, Sowahb, Rapgef2, Plcd3, Id3, Nuak2, Ahdc1, Gpcpd1, Slc43a1, Arhgef37, Scara5, Arl13b, Stk35, Me3, Ybx3, Zmiz1, Rhbdf2

Down-regulated or lower (250):
Tm4sf1 Gm14201 Cyp2b13 Mical3 Zfp993 Slc40a1 Gpi1 Slc22a27 Cyp4a14 Zfc3h1 Tom1l2 Ca3 Acly TMEM28 Fnip2 Arrdc4 Nrarp Spata13 Leap2 Ogt Eepd1 Arl4d Crygn Adra1a Wfdc2
Zfp207 Tymp Vnn1 Gcnt2 Sfxn5 Ttc23 Slc23a2 Tnfrsf19 Slc22a23 Gm14202 Gask1a Tmem18 Slc30a10 Mdn1 Bcl6b Zfp981 Vcl Gm20523 Klhdc7a Acaca Inhbb Ddhd2 Nr4a2 Mapk15 Fam124a
Plcxd1 Fem1a Hipk2 Kcnj8 Sema5b Dapk2 Nek6 Tmie Aqp4 Rpia Arsa Btc Etv6 Rfx4 Setd4 C030005K15Rik G6pc1 Sos1 Pitpnm1 Cacng2 Fermt2 Svil Sco2 Tbx3 Pdzrn3
Lima1 Rcan2 Rin2 Rassf4 Tenm3 Slc66a2 Clybl Rasa3 Tkfc Ern1 Castor2 Acot11 Dock4 Slc16a13 Gstt3 Tspyl5 Akap13 Anks4b Elovl6 Cd36 Tbc1d16 Sik2 Rufy4 Cyp2c38 Tpm2 Prkdc
Plin4 Impg2 Sdr42e1 Myo10 Adamts1 Frmd8 Ank Srebf1 Serpinb1a Efr3b Fbxo34 Sorl1 Prex1 Gal3st1 Khk Tjp2 Kcnj2 Ca14 Nav2 Hook3 Mup9 Parp3 Prkca Gapdhs Tbc1d4
Pla2g15 Trim25 Ccdc171 Gm4952 Zfp982 Ciapin1 Ttbk1 Tmem98 Cldn1 Olfml1 Klf2 Mup19 Cd59a Tanc1 Hoxa5 Rnf125 Chpf2 Clstn3 Aqp8 Gpr39 Mb21d2 Insig2 Tgfbr2 Lgals1 Igsf11
Tsc22d1 Hcn3 Cyp2b9 Zfp600 H1f0 Rhob Mup13 Eps8l2 Amdhd1 Pou2af2 Tle3 Glo1 Ar Arrdc2 Hnf1a Zfp704 Zfp276 Utp20 Mup-ps16 Mid1ip1 Ppfibp2 Mogat1 Nrp1 Celsr1 Slc17a4
Lrrc28 Hlx Phldb2 Pnldc1 Zcchc14 Sorbs1 Zfp992 Nmnat3 Cdk6 Map3k15 Trhde Crot Themis Ppfibp1 Cyp2a22 Acnat2 Tcf7l2 Ppp2r1b Arhgap6 Raly Iffo2 Ddx17 Arhgef9 Vldlr Rbfox2
Mup-ps14 Odad4 Stat5b Gstt1 Maoa Nrp2 Pgrmc2 Acnat1 Atp7b Osbpl8 Arhgap24 Uck1 Zfyve26 Ylpm1 Shroom1 Zfp125 Galk1 Hao2 Atg101 Extl3 Tcim Shfl Rxrg Epm2aip1 Sh3bgrl2
Retsat Samd9l Acss3 Aatk Acer2 Gpd1 Kalrn Gm5884 Dennd4a Septin9 Klf4 Pklr Egln3 Khdc3 Micu1 Mup-ps12 Pik3c2g H2-Q1 Zfp979 Gpd2 Slc22a29 Aldob Nr3c2 Rnf152

Study: GSE133166
